Gene list: NOVA2
Species: Homo sapiens
Database: Harmonizome dataset CM4AI KOLF21J CRISPRi Gene Perturbation Atlas
Set type: gene perturbation
Association: gene-gene perturbation associations by differential expression of gene A following perturbation of gene B
Measurement: gene expression by RNA-seq

Increased expression (257):
CFAP47, SLC28A2, NPPB, LMX1B, CFAP74, GJB1, HCN2, TFPI, FITM1, KIF19, RP1, SLC6A1, HBA1, ITGA10, C10orf90, MUC13, PCDHAC2, H3C13, TBX20, FPR1, ACVRL1, UMOD, PKHD1L1, KHDC3L, MEIS2,
CCDC42, TXNDC2, TXNDC8, FGL2, SPINK4, HEATR9, SCG2, VWA5B2, PLIN1, FGF21, SRMS, SIX2, CFHR3, INSM2, TNNI1, ZNF556, EDDM3A, DZIP1L, TTLL8, APOBR, TRIM42, MAGED4, LRRC66, TBATA, SIGLEC9,
FOLR3, CEP295NL, SOX18, AMTN, SLC25A41, ATG13, EPB42, ZNF808, CSTL1, LYVE1, OLIG2, TAS2R13, REELD1, TREX2, OR52K2, ASB9, SRPK3, L3MBTL4, SPATA25, SPATA22, THSD8, CSAG2, PRG4, TMPRSS3, TMPRSS6,
C4orf54, SMIM45, C20orf204, SMIM43, CFAP97D1, CIROP, SLC7A13, ADGRG7, RCVRN, PDF, MOV10L1, GPR87, IL1R2, NR1I3, FCER2, OR7C1, VIT, KLHL38, OASL, PCDHA2, OR4N2, SLC22A10, COL19A1, MSX1, C1orf162,
VCX3A, SBSN, S100G, CCR9, CDSN, PRR18, C1QTNF8, MYH13, IL6, ZNF570, SBK3, ONECUT3, CLDN34, ACTC1, PRSS1, TEX35, IFNE, FRMPD1, TGM3, POLR3C, F2RL3, TGM7, CDH10, CBX8, SLC38A11,
IL37, SULT1C3, GCM2, COL22A1, MUC5AC, OR3A1, KCNC2, DNAJC22, KRT3, PLGLB1, A3GALT2, GAL3ST3, BRD3, SLC7A4, AMER3, POTEI, FGF16, CEBPE, EMP1, SERPINC1, STAP1, RIPK3, SERPINB5, CYP4A22, ABCA6,
IL24, CPN2, LAMB3, HMX3, BMP3, CNGB1, TEX26, BCL2A1, SUN3, IGIP, NXF2B, CTRB1, MYOZ2, WNT7B, IRX4, MUC17, CCL15, ZNF80, MEIG1, C20orf144, UTS2R, BTBD16, CLCF1, KCNV1, CLEC9A,
PRF1, HOXD10, CORO6, LOC122539214, TTC5, CLVS1, PROM1, BEST1, PPP1R9B, ZNF700, POLR3A, CDC25C, CCND3, RNF38, SCN3B, EEF1AKMT2, ATP7A, MUL1, CNTNAP4, ATP6AP2, ZNF33A, RASSF6, STAT6, CFAP119, NSFL1C,
UNC50, AP3B1, OR6B1, BFSP2, EIF5A, NFIC, PDCD2, EPHB6, PRLR, SPMAP2L, CNNM3, GRHL2, IRAK2, TIA1, ZNF709, TNFAIP8L2-SCNM1, FBXO5, C1S, DHX35, TSPAN18, OIP5, E2F6, SDF4, MACROH2A2, ZNF425,
KLHDC7A, ZNF75D, DNALI1, GIGYF2, NPIPB5, RGPD2, TRIOBP, DPYS, SAR1A, ARC, RSPH9, NSRP1, ZZEF1, ERLIN2, ALK, CEND1, MYL7, DRICH1, CACNG2, SLC46A2, PARVG, MAGIX, MAP3K3, PTPN22, TATDN1,
PELI1, LTA4H, CCDC51, DHX36, KIAA0586, WDHD1, FIRRM

Decreased expression (108):
- SPDYE21 (speedy/RINGO cell cycle regulator family member E21)
- OR14A16 (olfactory receptor family 14 subfamily A member 16)
- TCIRG1 (T cell immune regulator 1, ATPase H+ transporting V0 subunit a3)
- ABI3BP (ABI family member 3 binding protein)
- TRPC5OS (TRPC5 opposite strand)
- NUP210 (nucleoporin 210)
- REM2 (RRAD and GEM like GTPase 2)
- GAD1 (glutamate decarboxylase 1)
- LZTR1 (leucine zipper like post translational regulator 1)
- OR14A2 (olfactory receptor family 14 subfamily A member 2)
- SHISA3 (shisa family member 3)
- TRPV6 (transient receptor potential cation channel subfamily V member 6)
- ONECUT1 (one cut homeobox 1)
- ZNF471 (zinc finger protein 471)
- NELL1 (neural EGFL like 1)
- CARNS1 (carnosine synthase 1)
- TICAM2 (TIR domain containing adaptor molecule 2)
- SUSD1 (sushi domain containing 1)
- DRD2 (dopamine receptor D2)
- APBB1IP (amyloid beta precursor protein binding family B member 1 interacting protein)
- MEPE (matrix extracellular phosphoglycoprotein)
- IQCN (IQ motif containing N)
- NSG2 (neuronal vesicle trafficking associated 2)
- ATP5PF (ATP synthase peripheral stalk subunit F6)
- PGRMC1 (progesterone receptor membrane component 1)
- ELAVL4 (ELAV like RNA binding protein 4)
- CIMAP1B (ciliary microtubule associated protein 1B)
- LRTM3 (leucine rich repeat transmembrane protein 3)
- PTPN20 (protein tyrosine phosphatase non-receptor type 20)
- SCGB3A1 (secretoglobin family 3A member 1)
- TMC2 (transmembrane channel like 2)
- TMEM151A (transmembrane protein 151A)
- ADAD2 (adenosine deaminase domain containing 2)
- FBXO4 (F-box protein 4)
- WDSUB1 (WD repeat, sterile alpha motif and U-box domain containing 1)
- ELF3 (E74 like ETS transcription factor 3)
- ZBTB21 (zinc finger and BTB domain containing 21)
- ENPP3 (ectonucleotide pyrophosphatase/phosphodiesterase 3)
- CCDC183 (coiled-coil domain containing 183)
- RPL39L (ribosomal protein L39 like)
- OTUD1 (OTU deubiquitinase 1)
- EPM2A (EPM2A glucan phosphatase, laforin)
- ASXL3 (ASXL transcriptional regulator 3)
- HADH (hydroxyacyl-CoA dehydrogenase)
- IRAG1 (inositol 1,4,5-triphosphate receptor associated 1)
- KCNK13 (potassium two pore domain channel subfamily K member 13)
- COL25A1 (collagen type XXV alpha 1 chain)
- PADI4 (peptidyl arginine deiminase 4)
- WDR44 (WD repeat domain 44)
- CEP72 (centrosomal protein 72)
- PPP1R13L (protein phosphatase 1 regulatory subunit 13 like)
- NCOA6 (nuclear receptor coactivator 6)
- CCT7 (chaperonin containing TCP1 subunit 7)
- OR6A2 (olfactory receptor family 6 subfamily A member 2)
- ENTPD2 (ectonucleoside triphosphate diphosphohydrolase 2)
- SRD5A1 (steroid 5 alpha-reductase 1)
- FXR1 (FMR1 autosomal homolog 1)
- RASGRP4 (RAS guanyl releasing protein 4)
- PTPRN (protein tyrosine phosphatase receptor type N)
- SOX4 (SRY-box transcription factor 4)
- RNF217 (ring finger protein 217)
- ESR2 (estrogen receptor 2)
- STAMBPL1 (STAM binding protein like 1)
- RETREG3 (reticulophagy regulator family member 3)
- CHRNE (cholinergic receptor nicotinic epsilon subunit)
- ZNF66 (zinc finger protein 66)
- ANKRD61 (ankyrin repeat domain 61)
- NPTX1 (neuronal pentraxin 1)
- PLLP (plasmolipin)
- PARVA (parvin alpha)
- VPS4A (vacuolar protein sorting 4 homolog A)
- GALR1 (galanin receptor 1)
- KCNIP4 (potassium voltage-gated channel interacting protein 4)
- VTI1B (vesicle transport through interaction with t-SNAREs 1B)
- POLD1 (DNA polymerase delta 1, catalytic subunit)
- EVA1B (eva-1 homolog B)
- NOLC1 (nucleolar and coiled-body phosphoprotein 1)
- TMEM225B (transmembrane protein 225B)
- CLEC11A (C-type lectin domain containing 11A)
- ZNF282 (zinc finger protein 282)
- LRP2BP (LRP2 binding protein)
- SYNPO2 (synaptopodin 2)
- ACTR3 (actin related protein 3)
- ZNF134 (zinc finger protein 134)
- PABPC1L2B (poly(A) binding protein cytoplasmic 1 like 2B)
- DENND4C (DENN domain containing 4C)
- TRMT10B (tRNA methyltransferase 10B)
- ENY2 (ENY2 transcription and export complex 2 subunit)
- NR4A2 (nuclear receptor subfamily 4 group A member 2)
- VSTM4 (V-set and transmembrane domain containing 4)
- SLC25A48 (solute carrier family 25 member 48)
- SORBS2 (sorbin and SH3 domain containing 2)
- PDXP (pyridoxal phosphatase)
- PLD3 (phospholipase D family member 3)
- KREMEN2 (kringle containing transmembrane protein 2)
- WDR25 (WD repeat domain 25)
- NAIF1 (nuclear apoptosis inducing factor 1)
- CGNL1 (cingulin like 1)
- RPUSD1 (RNA pseudouridine synthase domain containing 1)
- TMC1 (transmembrane channel like 1)
- ACTR10 (actin related protein 10)
- ZNF391 (zinc finger protein 391)
- BCAT2 (branched chain amino acid transaminase 2)
- MEP1B (meprin A subunit beta)
- KCNS1 (potassium voltage-gated channel modifier subfamily S member 1)
- PADI3 (peptidyl arginine deiminase 3)
- NPIPA5 (nuclear pore complex interacting protein family member A5)
- HPD (4-hydroxyphenylpyruvate dioxygenase)
